Organism: Homo sapiens
Source: Harmonizome dataset NIBR DRUG-seq U2OS MoA Box Gene Expression Profiles
Set type: drug perturbation
Association: gene-drug perturbation associations by differential expression of gene following drug perturbation
Measurement: gene expression by RNA-seq

Decreased expression (1):
SLC25A3

Gene set: AD-86-OB47_0.1uM
Dose=0.1uM, Icilin, TRPM8 agonist;Induction of Brown Adipose Tissue (BAT) thermogenesis;TRPA1 Agonists targeting TRPA1, TRPM8 (Novartis, 161930)
Link: https://pubchem.ncbi.nlm.nih.gov/compound/161930
